Organism: Homo sapiens
Source: Enrichr library L1000 Kinase and GPCR Perturbations
Set type: genes differentially expressed after knockdown, knockout, mutation or overexpression of the named gene
Resource: https://clue.io/

Up-regulated or higher (300):
ABCA4, ACSBG1, ACSL6, ACSM1, ADGRB2, AFF2, AGXT, AKT2, ALPK1, ALX3, AMOT, ANAPC1, APOBR, AQR, ARAP2, ASB4, ATP6V1H, ATP8B1, ATXN3L, AVPR1A, B3GALT1, B3GALT2, BCL2, BCL7A, BRSK2,
BTNL2, C3orf36, C5, CA11, CACNA1E, CADPS, CAMK1, CASP6, CCDC144A, CCDC92, CCNJ, CCNK, CDH8, CEP290, CFAP46, CHD7, CHRNB4, CLUH, CMKLR2, COL9A1, COQ8B, COXFA4, CPA1, CPN2, CRHR1,
CRISP1, CRKL, CRYBB1, CYP2D6, CYRIB, DDR1-DT, DDX47, DNMT3L, DOT1L, DPEP2, DRD3, DUSP8, EDA, EDDM3A, EFNA2, EFNA5, EMILIN2, EMX1, ETV7, F2, FAABTP, FAM215A, FBXW7, FCGR1A, FGD2,
FGF23, FLJ42627, FRMPD1, FTL, FZD9, GABRA4, GARNL3, GCNT4, GHRHR, GLRB, GNAT2, GNRH1, GPR12, GPR21, GPR3, GPR75, GPR85, GPRC5D, GRID2, GRIN2A, GRK5, GRM5, GRM7, GSTCD, H1-5,
H2BC14, H2BC17, H2BC8, H3-4, H3C11, H4C11, HAND2-AS1, HCG4, HCG9, HES2, HEXA-AS1, HLX, HOXA3, HOXA4, HOXB3, HSF1, HSPA6, HSPH1, IFNW1, IGF2-AS, IGHV5-78, IL25, IQCH, ITGAM, ITGB1,
JPH3, KCNB2, KCND2, KCNH1, KCNIP2, KCNK13, KCNMB3, KCTD17, KIR2DL3, KIR3DL1, KIRREL1, KLF7, KLHL1, KLHL25, KLHL29, KREMEN2, KRT83, KRTAP1-3, LLPH, LMAN2, LOC100093698, LOC100272216, LOC100287483, LOC100506469, LOC100507164,
LOC399491, LPAR2, LRP12, LRPPRC, LRRC14, LRRTM4, MAGEB4, MAML3, MAN1A2, MAP2K7, MAP3K20, MATN3, MBTD1, METTL5, MGAT3, MGAT4C, MGAT5, MGC13053, MICOS10P1, MIR600HG, MLNR, MMADHC, MOG, MOGS, MRGBP,
MRNIP, MRPL19, MTMR7, MTRF1L, MTSS2, MTUS2, MYCN, MYCNOS, MYO16, N4BP2L2-IT2, NCOA3, NCOR1, NEK9, NOL10, NOTCH1, NOX3, NPDC1, NRP2, NUDT3, NYX, OBSCN, OR1E1, OR2B6, OR2J2, OTULINL,
P2RX2, PBOV1, PCDH11Y, PCDHGB5, PCYT1B, PDE12, PDHA2, PDPR, PGAM1, PHF14, PHF20L1, PKN2, PLAU, PMAIP1, PNN, POU3F3, PPP1R37, PPP4R2, PRDM10, PRDM12, PRO2964, PRPF6, PRSS1, PTH, PTPN12,
QRSL1, RAB40AL, RAD50, RANBP6, RARS2, RASA2, RAVER2, RBM26, RGS12, RGS16, RIGI, RNF103, RNF19B, RNF32, RPL23AP7, RPS6KA6, RSPH14, SAMD4A, SAT1, SENP7, SEPTIN2, SFSWAP, SIL1, SLC16A10, SLC25A10,
SLC4A5, SLC8A2, SLITRK2, SOS2, SPTBN5, SRY, STAU1, SUGP1, SYCE1L, TAPT1, TARS2, TBX1, TFAP2A, TIMM23, TLR6, TNFSF11, TNK2, TNRC6B, TRAP1, TTC22, UFC1, ULK2, UNC13A, UNC45A, URB1,
USP1, USP27X, VCPIP1, VENTXP1, VGLL1, VPS13A, VPS37C, VRTN, WNT1, XDH, YEATS2, ZC2HC1C, ZFHX2, ZKSCAN8, ZNF135, ZNF154, ZNF292, ZNF407, ZNF574, ZNF675, ZNF7, ZNF701, ZNF780B, ZNF79, ZXDB

Down-regulated or lower (300):
AARS1, ACAT1, ACOX2, ADAMTS7, AHCYL2, ALKBH1, ALKBH4, AMELY, ANO10, APBA1, ARHGAP12, ARK2N, ARNT, ARPC1A, ASRGL1, ATF6B, ATG4A, ATP13A2, B2M, B3GALT5, B3GAT3, B4GALT2, BABAM2, BCCIP, BLVRA,
C11orf16, C1orf159, C1orf174, C6orf62, CACNG1, CAPN5, CCDC70, CCDC82, CCKBR, CD248, CD3G, CD5, CDC123, CDC14B, CDC42, CDK4, CDK5RAP2, CENPN, CEP76, CFAP410, CFH, CHEK2, CLCC1, CLCN1, CLSTN1,
CNIH3, COG5, COMMD8, COPB2, CPS1-IT1, CSN3, CSRP1, CYB5A, CYBA, CYP19A1, DAG1, DCAKD, DHPS, DNASE2, DNM1, DPF3, DUS2, ECHDC3, EFNB2, EIF2B3, EIF4B, EMC3, ENOSF1, EPHB2, ERMAP,
ESPN, EXOSC2, FAM114A2, FAM182B, FAXDC2, FBXO9, FHL3, FIBP, FKBP3, FRMD8, GABPB1, GABRA6, GAPVD1, GEMIN6, GET1, GLP1R, GLRX3, GNA12, GNG12, GOLGA2P5, GOLGA3, GORASP1, GPC1, GPD2, GRAMD1B,
GSK3A, GSTP1, GSTT4, GTF2E1, HDGF, HERC3, HFE, HLA-DRB6, HNF4A, HRAS, HRC, HSBP1, HSD17B4, HSPA14, HTR6, IFT52, IL21R, IL22, ILK, INTS5, IRX5, KCTD7, KDM5B, KIAA0586, KIF14,
KIF1C, KRT35, KRTAP5-9, LHX5, LIME1, LOC79999, LRP1B, LRRC75B, LYPLA2P1, LYVE1, MAGEC2, MAP3K12, MAPK11, MAST2, MDFIC, MED21, METTL18, MGAT2, MICA, MLH1, MORF4L2, MOSPD2, MPP1, MRC2, MRPS18B,
MRPS22, MXD3, MYL6B, MYOZ1, NABP2, NCAPG2, NCBP1, NDUFAF5, NECAB3, NEDD8, NELL1, NFKBIB, NR1H2, NRN1, NRSN2, NSL1, NUP188, OCEL1, OGG1, ORC2, PAK1, PARL, PARP2, PARVB, PASK,
PCOLCE2, PCYOX1, PHEX, PHLPP2, PI4K2A, PIK3R4, PIN1P1, PLD1, PLK1, PMPCA, POLL, POU6F1, PPARG, PPP2R3C, PRDX6, PRKACG, PRKN, PRL, PRPF18, PTCD1, PXMP4, QPCTL, QSER1, RAB4A, RABL3,
RAD9A, RALB, RBM6, REEP5, RFC2, RFC5, RNF123, RNF2, RNF41, RPL13P5, RPL15, RPL27A, RPL28, RPL32, RPL39, RPL7A, RPLP1, RPP30, RPS13, RPS15A, RPS18, RPS20, RPS27, RPS28, RPS4X,
RPS5, RPSA, SAC3D1, SC5D, SCYL3, SEC11A, SEM1, SEMA4F, SERPINB6, SETD4, SF3B3, SH2B1, SH3GL1, SIGLEC1, SKP1, SLC17A4, SLC22A14, SLC25A14, SLC33A1, SLC37A4, SLC6A2, SLC9A7, SMOX, SNRNP27, SNRPC,
SNTA1, SORBS3, SPCS1, SPDL1, SPTLC2, SUPT20H, SYT11, TACSTD2, TBC1D10B, TECR, TEFM, TKT, TMEM109, TMEM123, TMEM135, TMEM14A, TMEM94, TMPRSS5, TNNI1, TPD52L1, TPRA1, TPSAB1, TRAF3IP2, TRMO, TUBA1C,
TUBB3, TUBB4B, TUBD1, UBE2L6, UBE2N, UBE2S, UBL4A, UNC119B, UTP11, VAMP5, VCP, WDR83OS, WWTR1, YIPF2, YY2, ZBTB32, ZCCHC14, ZMIZ2, ZNF143, ZNF16, ZNF200, ZNF226, ZNF428, ZNF576, ZNF672

Gene set: FFAR1 knockdown 96h A375
